Organism: Homo sapiens
Source: Enrichr library Sciplex Drug Perturbation Signatures 2025
Set type: genes differentially expressed after treatment with a drug or compound
Resource: https://jaspar.elixir.no/

Up-regulated or higher (498):
IQGAP2, RPL30, GRIN2B, MLLT10, TPD52L1, MTFMT, LRP6, ATXN7L1, RERG, ALDH3A1, ABCC1, PAPPA, TNRC18, STK39, IKBIP, ASAP1, PPP1R14B, KANSL2, ACTN4, JTB, NRIP1, HNRNPAB, ZNF652, PHPT1, MSI2,
GNB1, HELZ, HIBADH, TGFB2, CDYL, KIF14, PKM, EFNA5, NUBP2, METTL8, CELSR1, INPP4B, GABPB2, UBL4A, BAZ1B, PPP1R21, UBE2D3, CDC42BPA, MAML2, DOCK10, SMYD3, DSCAML1, BDP1, SPECC1, SPINT2,
NF1, COMMD10, APPL2, TOP6BL, APBA2, DEPDC1B, CCDC137, GPBP1, ZBTB20, OSBP2, RPS3, IGFBP4, KRT18, RCAN1, OSBPL8, PHF21A, TGM2, RNF216, TBC1D5, ANXA1, GLRX, PSMC6, EBF1, CLOCK, TMPRSS4,
ZNF609, RNF213, NR3C1, SPTBN4, GRB2, ARHGAP24, RPH3AL, PHYKPL, FBXO11, MUSK, ZNF148, GPC1, RLIM, UBE2D2, WAPL, NUCKS1, NUP210, KRT7, ETFA, SLC31A1, PCSK5, SLC7A5, MUC13, SERPINE1, LPAR1,
PIGT, ANXA4, SRGAP1, SYNE1, RPS14, TGFBR2, ALPK1, PGLS, MGST1, FARS2, SOCS5, NAMPT, SREBF2, EPG5, STRN, KANTR, FAT1, MYADM, TAF2, ENO1, TNKS, IGF2R, SPATS2, PLCB1, UGGT2,
KYNU, TLR6, RPL23, DYNC1I2, NDUFAB1, UBE2H, ATP9A, FAM222B, MTCH2, RPL15, SNX2, RPL32, EHBP1L1, SNAP47, IMMP2L, DDX56, DNM1, CCT7, MYO1B, BCAS3, GOLGA3, SERPINB1, HP1BP3, USP25, WDR72,
SHKBP1, NSMCE2, PPP3CA, ANO10, KIF21A, RPS21, SH3D19, DRC4, NBAS, LAMB1, ZFP64, BABAM2, SSR2, MAP3K1, ASXL2, COP1, SNX24, MTX2, SYT1, PPHLN1, ACOT11, ZMAT3, SLC52A2, STAU2, NRP1,
SNRPA, CCDC127, RALGPS1, CACNB4, PRKD1, ESF1, MTHFR, AGR2, NRCAM, SEMA3E, USP8, FASTKD1, RFX2, MAP4K4, DIAPH2, CCNY, MTCL2, TOM1L2, PLCH1, WDR62, UBE4B, ERBIN, RPLP1, TUSC3, MARCKS,
KIF13A, ALDH3B1, PDE10A, AAK1, CDC25B, ATP13A3, COL4A3, FLYWCH1, PPIB, RHEB, AVEN, THSD4, MKNK2, SUCLA2, PBRM1, ITPRIPL2, PPP4R3B, LARS2, MYOF, CCAR1, GON4L, IWS1, TUBD1, GTF2F1, BLVRA,
KRT8, TSPAN15, PKD1, GABRB3, PAN3, EMC3, CYB5A, ITGA3, BZW2, NT5C2, UBE3C, MVP, ZNF251, DDB2, NDC80, GCC2, NDUFAF6, TLK1, AKT2, PARD3, NKTR, SCMH1, COLQ, ST3GAL3, AKR1C3,
NEMF, BCL2L1, EIF5B, PRELID2, DENND1A, SEC31A, ASCC3, FBXW8, MGRN1, ZNF346, DMXL2, MYO1E, DLGAP3, MERTK, GNPDA1, S100A10, PDZD8, CCDC6, PRKAR1B, PSMD1, UBE2G2, BTBD7, HERC4, STK38, PACSIN2,
RTN4, SUMF2, TAF1, PTGR1, RARRES1, FRMD5, PLEKHB2, SDK2, ANKRD33B, RNF217, MMS22L, CCDC90B, ITM2B, COL4A4, EIF2S1, DNM3, RBBP8, TNS3, UBQLN1, CAVIN1, GPR39, ABTB3, PPP2R2C, TNPO3, ZMIZ1,
METTL16, TMTC2, CCZ1B, ARPC1B, EXOC4, AHNAK2, HINT1, CHCHD3, DYNC2H1, DTD1, EEA1, CREB1, LCLAT1, RPS2, TMCC1, ALCAM, WWC1, PCLO, ATG7, LSM14A, CKAP5, GCLC, ZMYND8, RAB5A, R3HDM1,
THADA, NBEAL1, MEGF8, KIRREL3, DOCK3, POLR2L, HELLS, PHF14, MORC4, ALDH1A1, GFOD2, FAM81A, CLSTN1, MRPS26, TRIO, NUMB, CPSF7, B4GALT5, TMEM135, DST, LRRC8A, ZNF394, CMPK1, NEK9, RBFOX3,
EXOG, EPHX1, RBM25, MIS18BP1, NHSL1, PHACTR4, HMG20A, RPS19, ZNF714, CEMIP2, SNRPD2, RPL13A, WASHC4, MRTFA, PLCB4, API5, S100A4, MYEOV, PATJ, GALNT10, CMTM4, LPP, CERT1, GALNT18, USP15,
DCDC1, SDC1, INTS6, PNKP, C2CD5, RHOC, AGTPBP1, MDM2, SLC27A2, HNF4G, SLC9A1, TRIP11, MAP7, RPL39, SH3BP4, ANAPC7, BCAS1, ACVR1, KAT6A, BCL2L2-PABPN1, SETD1A, NRP2, EPB41L4A, POLK, RPS24,
BICD1, ECT2, RAB40C, NDUFA10, UNKL, HECW1, ZBTB7A, TFAP2A, CST1, SFPQ, SETD3, DYNC1LI2, MPG, PRPF4, AOPEP, SMCR8, AKR1C2, ARHGAP18, ECHS1, TSEN2, MON1B, GPC6, SRC, PDE3A, DCBLD2,
FOXM1, TEAD1, STT3B, HIF1A, USP49, TBC1D9B, TTLL10, PDS5A, P3H4, PRSS23, MPZ, ARHGEF11, NCKAP1, GOSR1, LONP2, MTOR, S100A6, REV3L, MYO5A, MTHFD1, ATRAID, KIF20B, TANGO6, COL4A5, GFOD1,
LCOR, VEZT, SLC35F3, SLIT3, SEPTIN9, CENPP, ASTN2, PLXNA2, NFIA, ARID1A, TBC1D17, MPRIP, ANKRD28, AFG2A, NOVA1, BMP1, SH3PXD2A, SIPA1L3, KIAA0319, ATM, RECQL5, RRAS2, ZNF75A, RGS20, TCERG1,
MALT1, INTS2, SCRN1, ARHGAP11B, PTPN12, PRIM2, PAPOLG, ZNF160, CDC73, GAPDH, PIP4K2A, RASAL2, CLIP4, ZFTRAF1, LRPAP1, MED13, PRMT3, AGO2, MED13L, FOCAD, NRG4, USP22, ANKFY1

Down-regulated or lower (500):
AARS1, ABCC3, ABCC4, ABR, ACBD6, ACSL3, ACTG1, AFF4, AHCTF1, AHI1, AHNAK, AKAP12, AKR1B10, AKT3, ALDH3A2, AMBRA1, ANKRD17, ANO6, ANP32A, APBB2, ARB2A, ARF4, ARHGAP26, ARHGAP35, ARHGAP5,
ARHGDIA, ARHGEF28, ARID2, ARID4B, ARIH1, ASPH, ASPHD1, ASXL1, ATP2B1, ATRN, ATXN1, ATXN10, AVPI1, AXL, BAIAP2L1, BAZ2B, BCLAF1, BEND7, BIRC6, BLVRB, BMERB1, BMPR1B, BMPR2, BRI3BP, BRIP1,
CACNA1D, CADM2, CALU, CAMK2D, CAMKMT, CAMSAP2, CANX, CAPZB, CASK, CBFA2T2, CCDC88A, CCSER2, CCT2, CCT4, CCT5, CCT6A, CD44, CD46, CD55, CD63, CDK13, CDK19, CELF1, CENPF, CEP112,
CEP290, CFDP1, CFH, CHD8, CHMP4B, CIAO2A, CLASP1, CLIP2, CLTA, CLYBL, CNKSR2, CNNM2, CNTN1, CNTNAP3B, COG7, COMMD1, CRIM1, CSGALNACT1, CSNK2A2, CTCF, CTNNA1, CTSD, CUEDC1, CUX1, CYP24A1,
CYSTM1, DAG1, DAPK1, DDX5, DENND5B, DIDO1, DLG1, DNAAF9, DNPEP, DPYSL2, DSG2, DSTN, DUSP4, ECPAS, EGFR, EHBP1, EIF1, EIF2AK2, EIF2AK3, EIF4B, ENOSF1, ENSA, EPS15, ERBB3, ERO1A,
ERP29, ERRFI1, EXOC6, EXOC6B, EXT1, EZR, FAM114A1, FAM168A, FBH1, FBL, FBXL17, FBXW11, FCGBP, FDPS, FER, FGA, FGFR1, FGG, FMNL2, FNBP4, FNDC3B, FOXO3, FOXP1, FRMD3, FRMD4A,
FTH1, FTL, FUS, GALNT15, GATAD2B, GBE1, GLYR1, GMCL1, GOLGA4, GOLM2, GPAT3, GPATCH4, GPATCH8, GPRC5A, GRAMD1A, GRAMD1B, GSK3B, GSPT1, GSR, HACD3, HDAC8, HEATR1, HEATR5B, HECTD4, HIBCH,
HM13, HNRNPA3, HNRNPL, HNRNPU, HOMER2, HSP90AB1, HSP90B1, HSPA8, HSPA9, HSPD1, IARS1, IARS2, IDH1, IGF1R, IGF2BP2, IGF2BP3, IGFBP3, INF2, INSR, IPO7, IREB2, IRS2, ITCH, ITGB1, ITSN2,
KANK1, KANSL1, KCTD3, KDELR1, KDM3B, KDM4C, KHDC4, KIAA0319L, KIF2A, KIFC3, KLF3, KPNB1, KTN1, LARGE1, LARP1, LATS1, LATS2, LDHA, LDLR, LGR4, LIMCH1, LIMD1, LINGO2, LITAF, LPGAT1,
LRCH3, LRRK2, LUC7L, LUC7L3, MAGI2, MAGI3, MAP3K20, MAP3K21, MAP4, MAPKAP1, MBNL1, MCM8, MED25, MFF, MIA3, MICAL3, MLXIP, MORF4L2, MPP3, MROH1, MRPL13, MSH2, MSN, MTDH, MTUS1,
MUC5AC, MUC5B, MYO10, MYO6, N4BP2L2, NAA15, NAA50, NAP1L1, NCAPG2, NCBP3, NCOR2, NECTIN2, NEDD9, NEO1, NLN, NOL10, NONO, NOSTRIN, NR4A1, NR6A1, NRG1, NTN4, NUFIP2, NUP98, OPHN1,
OSBPL10, PAFAH1B1, PALLD, PAPOLA, PARG, PARM1, PCM1, PCYOX1, PDE4D, PDE8A, PDIA6, PDK4, PDLIM5, PECR, PERP, PHC3, PHF12, PHF20, PHGDH, PHKA2, PHTF2, PIN4, PITPNA, PITPNC1, PKP4,
PLA2G4A, PLCXD3, PLEKHA1, PLEKHH2, PMEPA1, POGZ, POLA1, POLR1A, PON2, POTEF, PPCDC, PPFIA1, PPIG, PPP1R9A, PRKCA, PRKCSH, PRKD2, PRPF40A, PSMD2, PSMD8, PTGES3, PTPRF, PTPRK, PTPRM, PUM2,
PUS7, PYGB, RAB11FIP1, RAB21, RAB7A, RABGAP1, RABL6, RAD51B, RALY, RANBP2, RAPGEF1, RAPH1, RARB, RB1CC1, RBFOX2, RBM33, RBM47, RBM6, RBMX, RCC1, RCOR1, REPS1, RGS17, RHBDD1, RHOQ,
RICTOR, RIOK3, RNASE1, RNF19A, RNGTT, ROCK2, RPL18, RPL28, RPL31, RPLP0, RPS11, RPS27A, RPS8, RPTOR, RRBP1, RSF1, RSL1D1, RUFY1, SBF2, SCD, SCFD1, SEC11A, SEC14L1, SEC22C, SEC23IP,
SEC63, SENP6, SEPTIN6, SERPINA2, SETD5, SEZ6L2, SF1, SF3B1, SFMBT2, SFXN5, SH3KBP1, SH3RF1, SLA2, SLC16A4, SLC20A2, SLC22A3, SLC25A2, SLC25A21, SLC2A13, SLC38A1, SLC38A2, SLC39A11, SLC7A11, SMAD3, SMARCA1,
SMARCB1, SMC6, SMG5, SND1, SNRNP200, SNRNP70, SNRPB, SNX8, SOAT1, SON, SOS1, SOS2, SPAG9, SPG7, SPNS1, SPPL2A, SQSTM1, SRBD1, ST6GAL2, STRBP, STRN3, STXBP5, TACC2, TADA2A, TANC2,
TANK, TAOK3, TAPBP, TARS1, TASOR2, TASP1, TATDN1, TAX1BP1, TBL1X, TCF12, TESC, TFPI, TGFBI, TGOLN2, THSD7A, TM4SF1, TMBIM6, TMEM165, TMEM41B, TMEM65, TMSB10, TNPO1, TOP3A, TOPBP1, TP53,
TPM4, TPR, TRA2A, TRAF3, TRAM1, TRIM24, TRIM28, TRPC1, TRPM7, TTC19, TUBB, TUBB4B, TUBGCP5, TXNRD1, UBE2R2, UBR3, UGDH, UGGT1, UNC13A, USP32, USP34, USP36, USP37, USP47, USP53,
UTP6, VAPA, VDAC2, VGLL4, VIM, VPS13B, VPS13C, VPS53, VSIG10, WRN, WWC3, XPO7, XPOT, XRCC5, YAP1, YWHAB, YWHAE, YWHAQ, YWHAZ, ZC3HAV1, ZCCHC10, ZMYM2, ZNF146, ZNF644, ZSWIM7

Set: A549 PIRARUBICIN 100NM 24H
